Organism: Homo sapiens
Source: Enrichr library LINCS L1000 Chem Pert
Set type: genes differentially expressed after treatment with a drug or compound
Resource: https://clue.io/

Up-regulated or higher (22):
- NOTCH1 (notch receptor 1)
- GNAT1 (G protein subunit alpha transducin 1)
- ARID1A (AT-rich interaction domain 1A)
- CPNE3 (copine 3)
- ARHGEF2 (Rho/Rac guanine nucleotide exchange factor 2)
- AKR1C1 (aldo-keto reductase family 1 member C1)
- KIFBP (kinesin family binding protein)
- CHST3 (carbohydrate sulfotransferase 3)
- CA12 (carbonic anhydrase 12)
- GATA3 (GATA binding protein 3)
- ATXN7L1 (ataxin 7 like 1)
- BABAM2 (BRISC and BRCA1 A complex member 2)
- CTRB2 (chymotrypsinogen B2)
- KIF5C (kinesin family member 5C)
- ARHGAP28 (Rho GTPase activating protein 28)
- APEH (acylaminoacyl-peptide hydrolase)
- AMZ2 (archaelysin family metallopeptidase 2)
- AHNAK (AHNAK nucleoprotein)
- GCAT (glycine C-acetyltransferase)
- CMPK1 (cytidine/uridine monophosphate kinase 1)
- H4C4 (H4 clustered histone 4)
- BGN (biglycan)

Down-regulated or lower (45):
NEU2, FERMT2, KCNQ2, ZNF79, RARB, HUNK, COPS8, EIF1AX, BRD3OS, ZXDB, NPBWR2, DUSP7, HFE, HUS1, ZNHIT6, NPM1, ZSWIM1, ARID4B, ITGA2, ZNF783, PRAF2, AAK1, ADCK2, ITGB3, ITGB1BP1,
MPP3, CXCR4, PTPN21, ZNHIT2, HES1, ZWILCH, ZWINT, PNLIPRP2, CEBPZ, ZSCAN5A, ZXDC, CXCR5, PMP22, TALDO1, PCNA, EPS8, IDUA, IGF1R, KCND3, TANC2

Gene list: CPC005 A549 6H-homochlorcyclizine dihydrochloride-10.0
